Elagolix sodium_SW1417
Homo sapiens, Harmonizome dataset Tahoe Therapeutics Tahoe 100M Perturbation Atlas

Elagolix sodium perturbation in SW1417 cell line (Tahoe Therapeutics)

Set type: drug perturbation
Association: gene-drug perturbation associations by differential expression of gene following drug perturbation
Measurement: gene expression by RNA-seq

Increased expression (100):
PLEC HIVEP2 HSPA8 PPP1R15A RPS12 FLNA EIF4H PRRC2A CEMIP RPL3 SHB INTS6 EEF2 HUWE1 BRD2 GLS2 TSC22D2 DNAJB6 TNS4 CEMIP2 AMOTL2 BCL9L ARRDC3 LENG8 EGFR
SF3B1 ABTB2 DCUN1D3 CEP250 RUNX1 MYH9 TPM3 PABPC1L HLA-C EIF4G1 PCM1 HYOU1 NOS1AP OGT RPS26 AP2M1 FOSL1 DOCK5 CABIN1 PRSS22 SMTN SSBP3 DCAF8 VEGFA CYP2S1
MPRIP CTNNBL1 HNRNPA1 PHRF1 ZMIZ1 NUMA1 DOCK4 LRCH1 SMAD3 PNN SUPT5H SFPQ IRS2 PTK2B HOXA3 FOSL2 SMARCA2 NXF1 LRP12 MAGI3 SESTD1 CDK5RAP3 SAMD4A BSN PGM3
MIDEAS FAM91A1 PLXNA3 CNNM4 TAF4 MKNK2 NFE2L1 MYO18A DPY19L1 DNMBP SESN3 PCDH1 ZRANB1 HEBP2 CNOT3 BTBD10 ABCA5 EPHA2 NEDD4L MPZL3 EFNA5 MAPKAPK2 SF3A1 STRN4 PRPF8

Decreased expression (100):
- PTMA (prothymosin alpha)
- GAPDH (glyceraldehyde-3-phosphate dehydrogenase)
- PABPC1 (poly(A) binding protein cytoplasmic 1)
- FTL (ferritin light chain)
- KRT8 (keratin 8)
- TMSB10 (thymosin beta 10)
- TPT1 (tumor protein, translationally-controlled 1)
- KRT18 (keratin 18)
- CALM2 (calmodulin 2)
- ZMYND8 (zinc finger MYND-type containing 8)
- MAML2 (mastermind like transcriptional coactivator 2)
- RPS6 (ribosomal protein S6)
- EPCAM (epithelial cell adhesion molecule)
- YWHAZ (tyrosine 3-monooxygenase/tryptophan 5-monooxygenase activation protein zeta)
- TMEM123 (transmembrane protein 123)
- MACC1 (MET transcriptional regulator MACC1)
- RPS24 (ribosomal protein S24)
- LOC102724023 (glutamine amidotransferase class 1 domain containing 3B)
- STAU1 (staufen double-stranded RNA binding protein 1)
- DLG1 (discs large MAGUK scaffold protein 1)
- RPS21 (ribosomal protein S21)
- AHNAK (AHNAK nucleoprotein)
- EIF1 (eukaryotic translation initiation factor 1)
- IER3 (immediate early response 3)
- RPLP1 (ribosomal protein lateral stalk subunit P1)
- RPL35A (ribosomal protein L35a)
- CCND1 (cyclin D1)
- YWHAB (tyrosine 3-monooxygenase/tryptophan 5-monooxygenase activation protein beta)
- IMMP2L (inner mitochondrial membrane peptidase subunit 2)
- GNAS (GNAS complex locus)
- SDK1 (sidekick cell adhesion molecule 1)
- PGK1 (phosphoglycerate kinase 1)
- S100A10 (S100 calcium binding protein A10)
- KDM3A (lysine demethylase 3A)
- RPLP2 (ribosomal protein lateral stalk subunit P2)
- SCD (stearoyl-CoA desaturase)
- RALY (RALY heterogeneous nuclear ribonucleoprotein)
- SLC38A1 (solute carrier family 38 member 1)
- ROCK2 (Rho associated coiled-coil containing protein kinase 2)
- S100A6 (S100 calcium binding protein A6)
- RPS25 (ribosomal protein S25)
- RAB7A (RAB7A, member RAS oncogene family)
- AGAP1 (ArfGAP with GTPase domain, ankyrin repeat and PH domain 1)
- FTH1 (ferritin heavy chain 1)
- CD2AP (CD2 associated protein)
- EHBP1 (EH domain binding protein 1)
- BCL2L1 (BCL2 like 1)
- KPNB1 (karyopherin subunit beta 1)
- CTNNB1 (catenin beta 1)
- H1-0 (H1.0 linker histone)
- GOLGA4 (golgin A4)
- PERP (p53 apoptosis effector related to PMP22)
- UBC (ubiquitin C)
- RPL12 (ribosomal protein L12)
- RPS11 (ribosomal protein S11)
- RPL28 (ribosomal protein L28)
- RPL32 (ribosomal protein L32)
- PARP14 (poly(ADP-ribose) polymerase family member 14)
- ARFGEF2 (ARF guanine nucleotide exchange factor 2)
- LDHA (lactate dehydrogenase A)
- HSPA5 (heat shock protein family A (Hsp70) member 5)
- RAD21 (RAD21 cohesin complex component)
- RBM39 (RNA binding motif protein 39)
- TAF1D (TATA-box binding protein associated factor, RNA polymerase I subunit D)
- SERPINE2 (serpin family E member 2)
- TMSB4X (thymosin beta 4 X-linked)
- ARHGAP5 (Rho GTPase activating protein 5)
- RPL36A (ribosomal protein L36a)
- IRF2BP2 (interferon regulatory factor 2 binding protein 2)
- RPLP0 (ribosomal protein lateral stalk subunit P0)
- GCC2 (GRIP and coiled-coil domain containing 2)
- TAX1BP1 (Tax1 binding protein 1)
- TPM4 (tropomyosin 4)
- STAT1 (signal transducer and activator of transcription 1)
- RPL8 (ribosomal protein L8)
- PTPRN2 (protein tyrosine phosphatase receptor type N2)
- PATJ (PATJ crumbs cell polarity complex component)
- KRT19 (keratin 19)
- CANX (calnexin)
- HSP90B1 (heat shock protein 90 beta family member 1)
- SMURF2 (SMAD specific E3 ubiquitin protein ligase 2)
- MKI67 (marker of proliferation Ki-67)
- CUX1 (cut like homeobox 1)
- PPDPF (pancreatic progenitor cell differentiation and proliferation factor)
- RPL19 (ribosomal protein L19)
- EZR (ezrin)
- NUCKS1 (nuclear casein kinase and cyclin dependent kinase substrate 1)
- RSL1D1 (ribosomal L1 domain containing 1)
- RPL7A (ribosomal protein L7a)
- ANKHD1 (ankyrin repeat and KH domain containing 1)
- SLC20A2 (solute carrier family 20 member 2)
- SETD5 (SET domain containing 5)
- ACTN4 (actinin alpha 4)
- NPEPPS (aminopeptidase puromycin sensitive)
- NFIA (nuclear factor I A)
- RPS13 (ribosomal protein S13)
- TOP1 (DNA topoisomerase I)
- EGR1 (early growth response 1)
- ARL6IP1 (ARL6 interacting reticulophagy regulator 1)
- STT3B (STT3 oligosaccharyltransferase complex catalytic subunit B)
